Ixazomib citrate_HCT15
Homo sapiens, Harmonizome dataset Tahoe Therapeutics Tahoe 100M Perturbation Atlas

Ixazomib citrate perturbation in HCT15 cell line (Tahoe Therapeutics)

Set type: drug perturbation
Association: gene-drug perturbation associations by differential expression of gene following drug perturbation
Measurement: gene expression by RNA-seq

Increased expression (100):
HSPA5, HSP90AB1, HSP90AA1, HSP90B1, HSPA8, GOLGA4, P4HB, UBC, TXNRD1, PPP2R2A, NPM1, TMF1, TNKS, FDPS, SQSTM1, HSPA9, PSMD14, SLC7A11, IARS1, GOLGB1, ERO1A, BRD2, SMG1, BAG3, PPP1R15A,
MYH9, HSPH1, ZFC3H1, CXCL8, HSPA1B, SUCO, HSPD1, CANX, COPB1, RAD23B, GARS1, HELZ, RBM39, DYNC1H1, NCKAP1, TMEM41B, OGA, BTAF1, ZNF654, KMT2C, PSME4, HERPUD1, CSDE1, SPAG9, SRP54,
PAPOLA, GFPT1, SEC31A, UBR3, PSMD1, RIOK3, SEC24D, SLMAP, DNAJB1, PIK3C2A, GBE1, PRKRIP1, RNMT, DNAJC3, PDIA4, KIF1B, DSCAM, MORF4L2, FXR1, FHIP1A, ZC3H11A, RSRC2, BIRC6, NUP58, WDR26,
NBAS, MED13, UBA6, NAMPT, PTGES3, UBR5, KIF5B, CLTC, EPRS1, MORC3, PLOD2, P4HA1, VMP1, GOLGA2, CHD1, HYOU1, RLF, PCDHB16, TAF1D, EIF3A, UBQLN1, RANBP2, BCLAF1, WAC, KDM2A

Decreased expression (100):
GAPDH, FAT1, TMSB10, PTMA, IMMP2L, TPT1, PKM, EGR1, RPL35A, RPLP1, RAD51B, FHIT, MT2A, NDRG1, TPM4, S100A10, RPS8, LOC112694756, POTEF, WWOX, PHLDA1, SMYD3, TENM3, KRT18, HMGA1,
RPLP2, RPLP0, ACTG1, RPS19, RPS24, AGAP1, KRT8, NFAT5, RPS6, RPL23, VCL, LRBA, RPL8, INTS6, RPL34, SPIDR, TPI1, S100A9, LPP, RPL7A, RPS25, LDHA, RPS15, PATJ, RPS13,
UBE2E2, ASPH, ENO1, RPL9, EGFR, MED13L, RPL26, RPS11, TUBB4B, TBC1D22A, RPL19, SUMF1, SLC38A2, MSI2, RPL36, FAF1, KRT19, MCL1, TBC1D5, RPS29, RPS12, RRM2, RPS16, DIAPH3, TUBA1B,
RABGAP1L, CADPS, RPL31, HMGB1, EXOC4, DCBLD2, SERINC5, RPL37A, RPS27A, CCND1, PARD3B, MKI67, RNF213, RPL38, ANK3, SLC25A37, PFN1, RPS23, RPL27A, HOXB3, GPHN, RPL5, SLCO1B3-SLCO1B7, APBB2, MIDN
